K-02288
Homo sapiens, Enrichr library LINCS L1000 Chem Pert Consensus Sigs

Set type: genes differentially expressed after treatment with a drug or compound
Resource: https://maayanlab.cloud/sigcom-lincs/#/Download

Up-regulated or higher (242):
MSMO1, ARL3, PTBP2, HSD17B2, LSS, CDS1, SLC37A4, PVALB, DIPK1A, HTR3A, TBC1D9B, HMGN3, PLXNC1, TIMM17B, POP4, STK39, DGLUCY, HMGCS1, INSIG1, PRPF4, ATP5MG, DDAH1, CPQ, POP5, SUSD4,
CAV2, GSTM3, PLAAT4, CCP110, RGS13, RARRES2, C4BPA, DHCR7, SKP2, FASTKD1, CBX1, TFF3, SDC1, ENY2, CAP2, HPRT1, FDFT1, NR2C1, APBB2, IFIT1, SDC2, CEBPZ, BDH1, ARMCX1, ACAA1,
POLB, OXCT1, POLR2L, SYT1, NDUFA6, RCHY1, CXCL9, NFU1, PHYH, TP53I3, TOB1, BICC1, CXCL10, SAXO6, F12, REEP1, LARP7, SNAP25, PCLO, PTGER4, IMPA1, TRIAP1, HADHB, HSD17B11, CASP7,
HAUS3, STUB1, ATP5PB, CHST2, TRMT61B, MPZL2, MRPL12, TACC3, MRPL33, ANXA4, FABP6, G0S2, GEMIN6, ATP5ME, PCDH17, TOX, BEX3, HSPA14, CCNA2, UBE4A, MPC1, MDK, FADS1, RALA, PPP2R5A,
ASAH1, ACAT2, TSPYL5, SLC16A6, AGR2, SQLE, RPA3, ST18, DNAJA3, TRIM33, PFKL, BAG2, MAD2L1, PPP1R3C, ADI1, PPP2R3C, SC5D, TOM1L1, LIMA1, EEF1A2, PLS1, DCPH1, XPNPEP1, GUK1, KCTD12,
LPIN1, ISYNA1, HNMT, GPM6B, COMMD8, NMU, ENPP2, MRPL13, NHERF1, ZNF226, AKR1C3, DPY19L4, PSMD10, ITGBL1, SLIT2, CCNG2, ATP5PF, AKR1C2, CRP, TRAPPC4, PPA2, CRABP1, SCGB2A1, SLC38A1, S100A8,
AKR1C1, IDO1, TFRC, NNMT, BEX1, NAT1, SPA17, PNMA8A, DMAC2L, SPART, KCNJ2, SLC2A6, SLC3A1, SRD5A1, MTERF3, RRAGC, GCHFR, PTGDS, CLGN, BCAS2, ASCL1, FNBP1, PTX3, SFRP4, TMPRSS3,
DCLK1, COL14A1, LBP, FTH1, DLK1, SCGB2A2, SNX7, CCNB1, PROM1, DALRD3, SCGB1D2, DIABLO, MOXD1, CFD, RFC5, COX6C, IDI1, TTC39A, PREPL, ASS1, PFN2, GPX3, RMDN1, RIDA, MITF,
SPAG6, BAD, SULT1C2, TCFL5, HSPA4L, CEACAM7, MAP9, CP, RGS2, GADD45A, GRB7, FASTKD3, SDHD, GPNMB, GOT1, KPNA2, ADD3, PNKP, CHI3L1, RGS1, PDZK1, EXT1, PPM1B, KRT13, UQCR10,
HIGD1A, SERPINF1, PBK, PYCARD, TOX3, SNRNP25, RAB40B, LEPR, RDH14, TFF1, TUBB2B, SLC35A3, SMYD3, LITAF, TSPAN13, SPINK1, CDKN3

Down-regulated or lower (247):
A2M, ABCA1, ABLIM1, ADAM10, ADAM19, ADGRE5, ADGRG1, ADM, AHNAK, AKAP12, ALDH1A3, ANXA1, APOD, AQP3, ARAP3, ARHGDIB, ARHGEF3, ARID5B, ATF3, ATP11B, ATP2B4, ATP9A, AUTS2, AZGP1, BAZ1B,
BMP2, BMP4, BMP6, C3, CA2, CAB39, CAMK2N1, CASP10, CBFB, CCL2, CCL20, CCN2, CD27, CD55, CD74, CD9, CDH2, CEMIP, CLC, COL1A1, COL1A2, COL4A1, COL4A2, COL5A1, COL6A2,
COL6A3, COL7A1, CREB3L2, CSGALNACT1, CST3, CTNNAL1, CXCL3, CXCL8, CYP1A1, CYP1B1, DDR1, DHRS3, DKK1, DLX2, DNAJB2, DNMBP, DPEP1, DTX4, ECM1, EDEM1, EDN1, EFNA1, ELK3, EMP1, ENG,
EPB41L1, EPHA2, ERBB3, F2RL1, F3, FAT1, FCGBP, FHL2, FILIP1L, FN1, FNDC3B, FOSL1, FUT8, GABRE, GADD45B, GATA2, GATA6, GFPT2, GOLGA8A, GPRC5A, GRB10, HBB, HBD, HBEGF, HERPUD1,
HES1, HIVEP2, HLA-B, HLA-DRA, HLA-DRB1, HMGA2, HMOX1, HOPX, HSPA2, HSPG2, ID1, ID2, ID3, ID4, IER2, IFITM1, IFRD2, IGFBP3, INAVA, INHBA, IRS2, ITGA5, ITGB3, ITGB5, JADE2,
JAG1, KANK1, KCNN4, KLF10, KLK10, KLK11, KLK6, KRT81, LAMC1, LAMC2, LBH, LCN2, LEF1, LGALS3, LIF, LOX, LRP10, LTBP3, MAFB, MALL, MAOA, MAP2K5, MAP3K4, MBNL2, MGP,
MICAL2, MLLT11, MMP1, MMP14, MMP9, MSMB, MT1H, MT1HL1, MT1X, MT2A, MTMR11, MVP, MXI1, MYC, NACC2, NEK7, NES, NFKBIA, NISCH, NOTCH3, NPTX1, NQO1, NT5DC2, OLFML2A, OXTR,
P3H2, PBXIP1, PCNA, PFKFB3, PIEZO1, PIM1, PLA2G2A, PLAC8, PLAT, PLAUR, PMEPA1, PODXL, POSTN, PRKAR2B, PRKCA, PRKCD, PTK2, PTPRE, PYGB, RBMS1, RGS4, RIN2, RRBP1, RUBCNL, S100A10,
SAT1, SATB2, SDC4, SELENBP1, SERINC3, SERPINB2, SERPINE1, SLC16A1, SLC1A3, SLC23A2, SLC47A1, SLC7A1, SLC7A11, SMAD7, SORBS1, SORBS2, SPARC, SPEN, STOM, TACSTD2, TCF4, TCL1A, TGFA, TGFB1I1, TGFBI,
TGIF1, THBD, TIMP3, TKTL1, TLR4, TM4SF1, TMEM158, TNFAIP3, TNS1, TOMM34, TPM1, TPM2, TPM4, TSPAN8, UBE2J1, UGDH, UGT2B28, UTP14A, VGLL4, YBX3, ZBTB16, ZFP36L1
